Organism: Homo sapiens
Source: Enrichr library LINCS L1000 Chem Pert
Set type: genes differentially expressed after treatment with a drug or compound
Resource: https://clue.io/

Up-regulated or higher (114):
ABI2, ACBD3, AKR1C2, ANK1, APEH, APOE, APOOL, ARHGAP19, ARHGAP28, ARID4B, ASCL1, ATP11B, ATXN10, BATF, BBS9, BIN3, BTF3P11, CA12, CACNA1D, CACYBP, CALU, CARD10, CBFA2T2, CBLL1, CCDC144A,
CCHCR1, CCL8, CDC20, CDC40, CDHR1, CDK2, CDK4, CHN2, CHRDL1, CIAPIN1, CIZ1, CLCN7, CLEC4A, CLPX, CLTA, COMMD4, CR2, CRISP1, CXCL11, CYLD, CYP2E1, DAP, DBH, DCAF11, DCAF6,
DDX18, DENND2D, DHX38, DLGAP1, DLGAP4, DNAH3, DNMT3L, DOCK9, DSG2, DST, DUSP22, EDA, ELK1, EP400, EPPK1, EPRS1, ESR1, FOXG1, FOXM1, FUBP1, FZD9, GABBR2, GAPDH, GHR, GMNN,
GNB5, GPR12, GUF1, HUS1, IDH2, IFT122, IGF1R, IPPK, ITGBL1, KANSL1L, KLHL27, LDAH, LDLRAP1, LIMCH1, LMF2, MPC2, MSH6, NAXD, NOTCH1, NOX4, NR0B1, NR0B2, NR3C1, PATJ, PLA2G2E,
PLS1, PPP3R1, PTK2B, RELB, SHC1, SLC25A4, SLC27A3, SMC1A, STK10, TALDO1, TANC2, TDRD3, TENT4A, TRIM2

Down-regulated or lower (115):
GATA3 CCL18 CDC16 NENF APAF1 APP CES3 ANKRD27 RPN1 CDKL5 ARL1 FGF18 AMH PTPRC CYP51A1 GABRG2 FAM215A EIF4G1 CDC123 TFDP1 ARHGAP25 CACNA2D1 ALOX12 MAPK13 BTBD7
RALA EED ATP6V1D BTN3A1 DDOST WNT7A ADCY1 ADGRE3 STAT5B WASF3 ARMC8 CD47 DCAKD SLC14A2 ANXA3 MYL9 DUSP3 ZC2HC1C SACK1E FRAT2 ACTR5 ELMO1 TOR1A CHAT GABRA5
ARHGEF40 ALOX12B ASB1 BABAM2 GFI1B BFSP2 DAXX AMD1 OXCT1 SOX11 UBE2J1 ASTN1 GNB3 UBE2A DBN1 CDH18 HAMP ADGRA2 ATP6AP2 GPLD1 FBXW4P1 GUCY1A2 GTF2A1 TNFRSF25 OR7C1
CETP GMIP CD84 BEND5 TIMM17B DDX28 FOLH1 GPX7 CDC14A GTPBP4 COL5A1 GK APPBP2 H2AC8 HAL BCAR3 PSME2 FOS BCL6 CIAO3 NOSIP CAPNS1 TOP2A FUBP1 LAGE3
HNRNPC COL4A6 ACTB NOP14-AS1 KHDC4 CYP2A6 RGS5 ATP5MJ TRAM2 WSB2 KIFBP SLC37A4 CD86 FTSJ1 ALAD

Gene list: CPC005 A375 24H-thioridazine hydrochloride-10.0
